Silenced gene: LHB
Species: Homo sapiens
Database: CM4AI KOLF21J CRISPRi Gene Perturbation Atlas, Harmonizome

Up-regulated genes (382):
ABCC11, ABCG8, ABHD1, ABLIM3, ACKR1, ACOT11, ACTL10, ADAT2, ADH4, ADIRF, AFAP1L1, AHR, AKR1B15, AKR7A3, ALDH1L2, ANKRD62, AP3D1, AP4B1, APOL3, APPL2, ARHGAP21, ARMC3, ART1, ASMT, ASPA,
ATF7IP, ATOSB, ATP1A4, ATP2A1, AURKC, B3GALT4, B3GAT1, B3GLCT, B4GALNT2, BDH2, BOK, BRAP, BSG, C10orf67, C1QTNF1, C6orf163, CA7, CAGE1, CASQ1, CBR3, CCDC112, CCDC13, CCDC183, CCDC190, CCDC38,
CCDC74B, CCNA1, CCNL2, CCNP, CD164L2, CD19, CD40, CD68, CD8A, CDCA3, CDKL4, CEND1, CFAP61, CFAP65, CHD9NB, CHI3L1, CHM, CIPC, CLASP1, CLDN23, CLPSL2, CLXN, COL2A1, COL9A2, COL9A3,
COTL1, COX8A, CRYBB3, CRYM, CSNK2A3, CSTF1, CTNNA3, CXCR6, CYP24A1, CYP2E1, CYP2J2, CYP3A43, CYP4V2, DCPH1, DGKI, DISP2, DLX3, DMRT1, DNAAF6, DNAH11, DNAI2, DNAJC25, DND1, DNMT3B, DOP1A,
DPM2, DRD3, DSG1, DSN1, DUSP10, DUSP13B, DUSP9, EBF2, EBI3, EDN3, EFCAB9, ELAVL4, EMILIN1, ENPP3, EOLA1, EPN3, EPX, ESCO1, ETF1, EXOC1L, FAM161B, FAM167A, FAM181B, FAM184A, FAM194C,
FAM229A, FAM240C, FAM25A, FAS, FBXL5, FBXO40, FGF23, FGR, FMC1, FMO3, FRMD5, GABRR3, GAD2, GART, GCNT3, GDF5, GDI1, GFM2, GFPT2, GIMAP4, GIPR, GLRA3, GNA15, GNGT2, GNRH1,
GNS, GOLGA8M, GOLT1B, GPHRB, GPR12, GPR63, GRB2, GRHL3, GRIA2, GRIN1, GTF2H1, H4C14, HAS1, HHLA2, HID1, HIGD1C, HKDC1, HLA-DRB5, HMGA1, HS3ST6, IBSP, ICAM4, IDI2, IFT172, IGSF10,
IKZF4, IL40, INTU, JSRP1, KCNH1, KCNJ2, KCNK9, KCNS1, KIAA1614, KIAA1755, KIF12, KIF26A, KLHDC1, KLHL10, KLK4, KMT2D, KRT222, LCN10, LCP2, LIPK, LOC124902694, LOC124903233, LOC124903372, LOC124905976, LPAR5,
LRG1, LRP4, LY6G6D, LY6H, LYL1, MACO1, MEIG1, MEX3D, MR1, MRNIP, MROH6, MRPL18, MRPL23, MRPS10, MS4A4A, MTG2, MUC19, MYCBP2, MYMX, MYNN, MYO1G, MYSM1, NAT16, NIM1K, NOB1,
NOL7, NOTCH4, NOTO, NOX3, NPFFR2, NPIPA8, NPNT, NTRK1, NUP85, NUTM2A, NUTM2D, OPRM1, OR2AG2, OR4D1, OR52A5, ORAI2, PACRGL, PANO1, PARVB, PARVG, PCDHA6, PCDHAC1, PCDHB4, PCDHB9, PCDHGB6,
PCNX1, PEX12, PHF23, PIGN, PIWIL1, PKP1, PLAAT2, PLCD4, PNMA6F, PNPLA8, POLD1, PRAM1, PRDM7, PRICKLE4, PRKAA2, PRR11, PRR22, PSD2, PTGER4, PTGFRN, PTPRD, PTPRH, PUS7, PWWP2B, RAB24,
RAB4A, RAD21L1, RASD2, RASL10B, RASSF10, RCE1, RIPK4, RRH, RSPH10B2, RTL9, RTP3, SANBR, SBSN, SCIMP, SEC22C, SEMA7A, SESTD1, SETD4, SGSH, SHC2, SHISA7, SLC17A8, SLC22A25, SLC25A34, SLC26A4,
SLC28A2, SLC2A2, SLC35E4, SLC44A2, SLC5A2, SLC7A9, SMC1B, SMIM22, SMIM38, SNRK, SNRPN, SNU13, SNX20, SP100, SPAG6, SPATA3, SPCS1, SPOCD1, SRFBP1, ST3GAL1, STIMATE, SV2C, TAAR1, TAL2, TBXT,
TCEANC2, TEX101, TEX12, TEX48, TFAP2C, TGM6, THPO, TIMM21, TIPE2, TJP3, TLE6, TLR1, TMCO2, TMEM156, TMEM176A, TMEM191C, TMEM245, TMEM272, TMEM40, TMEM63C, TMPRSS6, TNFSF4, TNS2, TOMM40, TPRX1,
TRMO, TRMT10B, TRPC1, TRPV2, TSPAN9, TTC16, TTC9B, TTLL12, TTLL13, UCP2, UCP3, UMOD, UPK1B, USH1G, USP33, VCX3B, VILL, VWA3B, VWF, WWC3, XPNPEP2, ZBTB46, ZFAND4, ZIM2, ZMYND15,
ZNF287, ZNF324B, ZNF492, ZNF497, ZNF541, ZNF770, ZNF843
